BRD-K76401790_JNK-IN-5A_A549_24_h_0.37_um
Homo sapiens, Harmonizome dataset LINCS L1000 CMAP Signatures of Differentially Expressed Genes for Small Molecules

Set type: small molecule perturbation
Association: gene-small molecule associations by differential expression of gene following small molecule perturbation
Measurement: gene expression by L1000 assay

Increased expression (28):
H2AC8, H2BC12, 1060P11.3, KRT14, GADD45B, GADD45A, CAV1, JCHAIN, H2BC5, GPRC5B, H2BC7, KLF5, IGKC, GPM6B, HBEGF, CXCL2, FOSL1, RND3, LTF, ITGA3, SFN, MSLN, FOSB, CCL2, H2BC8,
H2BC12L, GAB2, H2BC9

Decreased expression (34):
- ADGRG2 (adhesion G protein-coupled receptor G2)
- AKR1B10 (aldo-keto reductase family 1 member B10)
- AKR1C1 (aldo-keto reductase family 1 member C1)
- ALB (albumin)
- ALDH3A1 (aldehyde dehydrogenase 3 family member A1)
- CALD1 (caldesmon 1)
- CAMK2N1 (calcium/calmodulin dependent protein kinase II inhibitor 1)
- CDK1 (cyclin dependent kinase 1)
- CXCL12 (C-X-C motif chemokine ligand 12)
- DTL (denticleless E3 ubiquitin protein ligase adapter)
- FGB (fibrinogen beta chain)
- GATM (glycine amidinotransferase)
- GPX2 (glutathione peroxidase 2)
- HOXC6 (homeobox C6)
- HSPA1A (heat shock protein family A (Hsp70) member 1A)
- IGFBP5 (insulin like growth factor binding protein 5)
- MYH10 (myosin heavy chain 10)
- NET1 (neuroepithelial cell transforming 1)
- PAH (phenylalanine hydroxylase)
- RAP1GAP (RAP1 GTPase activating protein)
- RBP4 (retinol binding protein 4)
- RNASE4 (ribonuclease A family member 4)
- RRM2 (ribonucleotide reductase regulatory subunit M2)
- SLC2A10 (solute carrier family 2 member 10)
- SNAP25 (synaptosome associated protein 25)
- SPINK1 (serine peptidase inhibitor Kazal type 1)
- STAT1 (signal transducer and activator of transcription 1)
- THBS2 (thrombospondin 2)
- TOP2A (DNA topoisomerase II alpha)
- UBE2A (ubiquitin conjugating enzyme E2 A)
- UBE2C (ubiquitin conjugating enzyme E2 C)
- UGT2B28 (UDP glucuronosyltransferase family 2 member B28)
- VAV3 (vav guanine nucleotide exchange factor 3)
- VCAN (versican)
